# Yersinia pseudotuberculosis Macrophage 4hr GSE67427

Organism: Homo sapiens
Source: Enrichr library RNA-Seq Disease Gene and Drug Signatures from GEO
Set type: genes differentially expressed between conditions of a GEO RNA-seq study
Resource: http://www.ncbi.nlm.nih.gov/geo/

Up-regulated or higher (498):
BTG1, DRAM1, RELA, SERPINB2, P2RX4, SQOR, TRIM14, IER3, SERF2, RPS20, CXCL11, CCL3, IFI27, MT1M, MASTL, IFITM3, SLC31A2, IRF1, STAT2, WARS1, NDRG1, EBI3, CASP7, RAP1B, CCL2,
MT2A, FTH1, SERPINB1, ATP5F1E, RTCB, IFIT2, CLEC4E, IL2RA, OGFR, STAT1, CXCL8, EDEM1, SOCS3, CMTR1, HAPLN3, RGL1, GLRX, TMEM50A, AQP9, COXFA4L3, RNF114, MYO10, DENND3, TRADD, NCF1B,
IDO1, RIPK1, CHMP4B, ICAM1, MYL6, SDC4, NUPR1, MT1G, SSTR2, IFITM1, ADGRE1, PSME1, LAMP3, SMARCA5, SAP18, IFI6, IL27, NABP1, ITGB8, CTNNBL1, SLC1A3, PRPF3, MTRNR2L1, TIMP1, SLAMF7,
PSMA2, SRGN, RPL9, SNN, IFIT1, TAP2, TPSB2, HSPA1B, CCL4, GRAMD1A, SIGLEC1, SBNO2, TDRD7, PPIA, IL4I1, SAMD9, STAT5A, ACOD1, APOBEC3A, UPP1, S100A9, APOL1, TAPBP, HERC5, CYBC1,
ZC3HAV1, IRF7, HSP90B1, SLC43A2, ARHGEF11, HLA-A, BATF2, HLA-C, IL1A, NCF1C, GNB4, TNF, RNF144B, UNC93B1, INSIG1, NAPA, GCH1, ANTXR2, B4GALT5, ADM, IGFBP4, TFRC, BATF, PLA2G4A, PSMA3,
SAMHD1, WTAP, RPL21, MT-CO2, SHFL, CLIC4, ATP10A, IFIT5, BAK1, CD300E, CD38, SP110, ZNFX1, RAB13, CCL3L3, EHD1, EREG, GLUL, MT1F, ADPRS, BAALC, SSB, CYLD, TNFRSF1B, CFB,
G0S2, BST2, MARCO, RHOC, ETV7, CYP27B1, LY6E, APOL3, NLRC5, BCL3, PNPT1, IL18, PCNX1, MXD1, HLA-E, RGS2, PTPN2, RGS16, IL10, ANXA5, HERC6, IFI35, UBC, GBP2, CD40,
S100A10, PML, C3AR1, PTPN1, CDKN1A, OPTN, MOV10, S100A4, DTX3L, SMAP2, CXCL2, CXCL9, HSPA1A, BCL2A1, TSPAN33, MMP7, NMI, PVR, FCGR2A, ADAR, UBE2L6, TYMP, RPL28, SERPINA1, NECTIN2,
RIPK2, IL15RA, B2M, IRF8, TRAFD1, ANXA2, MT-ND1, EXOSC9, CALHM6, DUSP5, RPS24, SAR1A, TNFAIP2, TP53INP2, NAMPTP1, IL15, JUP, BAZ1A, MYL12A, VIM, RBM17, IL1RN, CYTH1, IFI44, NXF1,
MNDA, GTF2B, TNFSF10, ANXA1, NCF1, APOL6, TNFAIP6, GPBP1, GSDMD, PDE4B, LCP2, TENT2, STOM, SERPINB9, RPLP2, SFT2D2, RSAD2, RUBCN, ACTB, MAP1LC3A, TNFAIP8, ZFP36, CBX6, MARCKS, CD83,
SECTM1, GPR132, DDX60L, USF1, GBP4, NFKBIE, SP100, TAP1, MCOLN2, MCL1, DNAJA1, PPM1K, ISG15, TRAF3IP2, LGALS9, CCL15, USP18, FCER1G, CCL20, ATF3, TMEM140, CSRNP1, IFIT3, NFKBIA, IL6,
PSMA6, NDP, IL12B, P2RX7, RNF213, UGCG, CNP, MT1E, UBB, RP11-325O24, TLR8, AIDA, PPP1R15A, JUNB, XRN1, PARP12, VAV1, NAMPT, LGALS3BP, GK, ACOT9, KARS1, TNIP3, PILRA, HS3ST3B1,
ARL5B, CCR7, DUSP1, LILRB1, RFTN1, IFI16, TMSB4X, THEMIS2, PTGS2, FSD1L, ADA, PALM2AKAP2, CSF3, ACSL1, NFKB1, BAG1, EPSTI1, LILRB4, ARHGAP25, PTGIR, SRGAP2, PIM3, MT-ND3, TRAF1, MT-ATP6,
NRBP1, IFIH1, DYNLT1, CCL3L1, CD44, MTND1P23, PLEKHO1, GADD45B, IRF9, SAMD4A, ZC3H12A, PARP10, FSCN1, EIF1, RHOG, PSMB10, TOR1B, HELZ2, N4BP2L1, PLAUR, STAT3, MX2, NT5C3A, ADGRE2, RBCK1,
TRIP10, CNDP2, PIM1, CEBPD, JAK2, ALCAM, LIMK2, TNIP1, BIRC3, FBXO6, RIN2, H3-3B, CARD16, TRIM25, CFLAR, TRIM56, CCL8, NIPAL4, CLEC2B, PLSCR1, CKB, OGFRL1, CXCL10, TPSAB1, CDCA4,
APOL2, DDIT4, PLA2G7, IL7R, NR4A3, TNFAIP3, TMEM123, LITAF, PSME2, MAP3K8, MYO1G, HLA-B, KLF6, RAPGEF2, CXCL3, SESN3, ARID5A, SAT1, RNF19B, PSMB9, PARP14, MYD88, PSMB8, P2RY6, HCAR2,
RHBDF2, UBA7, CALM1, GBP5, RNASE1, SLC25A28, TNFSF13B, INHBA, SAMD9L, SOD2, HLA-F, NBN, TXN, PNRC1, CCL5, HCK, MTRNR2L6, OAS2, CD63, CYRIA, CD48, CLIC1, TRIM22, CD163, CDC42EP2,
BASP1, CMPK2, MMP19, SLAMF1, PSMA4, SLFN5, DUSP2, CD274, LSS, EIF2AK2, FGD2, SOCS1, KYNU, GPR183, RUNX3, DNAJB6, PPA1, TNFSF9, IL10RA, MX1, CCNL1, ADORA2A, SMS, SAMSN1, APOBEC3G,
IFI44L, DHX58, NUB1, NINJ1, GRINA, CXCL1, CCL4L2, PHF11, OAS3, LILRA5, BLVRA, CASP1, RPL36AL, LILRB2, LILRB3, MAPKAPK2, MMP1, NFKB2, OAS1, ANPEP, RRBP1, PFKFB3, ISG20, PTX3, CSTA,
LAP3, CASP4, NADK, NIBAN1, RASSF4, DNAAF1, MPZL1, AGRN, PARP9, MVP, MTRNR2L8, GBP1, SMIM3, HCAR3, PDIA3, STAT4, XAF1, OASL, N4BP1, TRIM21, RIGI, S100A11, TMSB10

Down-regulated or lower (497):
RPS6, NIBAN2, RASSF2, IFNGR2, ACTR3, MS4A7, ELOA, SNX8, SGK1, GPNMB, LSP1, MYO9B, ARHGAP31, EIF3B, NRP1, TIMP2, DAZAP2, HNRNPH1, MAN2B1, HEXB, RHOA, ARPC4, DDX17, TGFBI, SRSF2,
ENO1, LTBP2, PFKL, CST3, HSPA9, DAB2, TRAF3, PIK3R5, POU2F2, SRSF1, BTG2, NUCLEOLIN, EIF4B, MT-ND5, SIRPA, LHFPL2, BRI3, ATP6V1C1, NCKAP1L, EIF4H, TRIM28, EIF4A1, EIF3L, ANXA11, PRNP,
TRIO, ZMIZ1, AP2M1, GNAI2, VASH1, SLCO2B1, RANBP2, C5AR1, SH3TC1, MBD4, AL513122, HLA-DQB1, PTTG1IP, ITGB1, MAT2A, TPP1, ATP6AP1, RPL13A, WDR81, SEC22B, SLC11A1, PTPN12, ITGA5, AP3D1, ADAM10,
HNRNPA1, IRAK1, RAC2, RPLP0, CLN8, RPL7, PTPRE, SET, ADAM9, HDLBP, FAM20C, HNRNPA2B1, ARPC2, CORO1A, ALOX5, LYZ, PLXNA1, PPP1R9B, RNF130, NUMB, HPCAL1, AHNAK, MSN, NPL, MT-ND4,
CYB561A3, VSIG4, NPM1, LCP1, AC010970, LPXN, CERS2, GPR68, ADAP2, ACP5, MAFB, LASP1, EIF4A2, USP22, DDX21, YBX1, RAB7A, SSH1, TPM4, SH3BGRL3, NFE2L1, MAZ, NARS1, GRN, FCGR3A,
DOK3, RASA4, ALAS1, SLC39A13, NBPF19, TMEM119, CNBP, YWHAZ, RPSA, CORO1C, GNB1, CXCL16, SLC6A6, CYTIP, HK1, ATP13A3, CHD4, LDHA, RPL29, FHOD1, C3, CYP1B1, GTF2I, RTN4, SARAF,
TCIRG1, EHBP1L1, SLC3A2, SFPQ, PI4K2A, TUBA1B, FN1, QSOX1, PREX1, RPL13, KCTD12, TKT, WDR1, PFN1, TWF2, MMP2, P2RY11, ACLY, CD53, ATP6V1B2, PTAFR, DOCK2, SREBF2, TGFBR2, RPL3,
CTSH, GSN, ATP2B1, CD68, TNS3, ZFYVE16, STIP1, TALDO1, M6PR, ZYX, YWHAG, KCNAB2, ST3GAL1, TDP2, SLC20A1, ATP6AP2, CD276, MT-ND2, SPG21, ARRB2, SERPINE1, TBC1D9B, PSAP, RPS3A, PDE4DIP,
TMBIM6, TTYH3, SYNCRIP, MSR1, PLEKHM2, CD9, SGPL1, RPS6KA1, FUCA1, SLC7A11, PLEKHO2, HLA-DRA, HOMER3, SF1, GASK1B, IGF2R, RPL5, FKBP4, SLC36A1, HNRNPAB, SLAMF8, RPL9P8, CTSK, SRC, ARRDC4,
PTBP1, ACTG1, ELL2, EIF5A, MINK1, RPL7L1, RAN, PLXND1, HMGB1, ATP6V0C, AGAP3, ATP6V1A, TUBB, FTL, TLR2, PCBP1, TUBB4B, RPL6, CTSD, TMEM138, EIF4G2, ASAH1, DDX5, LACC1, QKI,
MYH9, PEA15, CMTM3, PPIF, PID1, FERMT3, RPL8, CD74, LAMP1, ASAP1, ITGB5, CSRP1, PGK1, HMOX1, PDCD6IP, HNRNPF, CCT3, CAP1, APOE, OLR1, OAZ1, RPL10, DAPK1, BID, EEF1A1,
MT-ND4L, ATP6V0B, TPD52L2, MMP14, RPS2, LTA4H, EEF2, RPL7A, TUBA1C, VCP, HSPH1, MITF, GLUD1, HSP90AA1, SQSTM1, CD109, CLUH, ATP5F1A, SPARC, CYFIP1, MRC1, F13A1, PDLIM7, GNA12, PKM,
SDCBP, CD84, DNMT1, SH3PXD2B, FMNL1, TGOLN2, SERBP1, SLC4A2, CAPN2, CLEC5A, GPX1, HMGA1, ARHGDIB, CD4, FCGRT, HLA-DRB1, ARPC1B, SLC25A6, TPI1, CCDC88A, COLGALT1, WDR11, PTPRJ, VAT1, PLTP,
AP2S1, ENG, TOMM40, SLC16A3, CRYBG1, SLC25A3, AP1B1, KANK1, LIMD2, GAPDH, FASN, ADAP1, RCC2, TYROBP, PDXK, LARP1, LIMS1, ITM2B, PLEKHB2, ARHGAP30, SON, GRK2, ARL6IP1, TXNRD1, TLN1,
CLTC, HTRA1, PRDX1, FLII, SRXN1, VASP, CYP27A1, ALDOA, DMXL2, GNAS, RPS18, SELENOP, CSTB, CLEC7A, STARD7, FPR3, CALM2, MLLT6, G3BP1, AP1S2, MGLL, CAPG, SF3B1, RPS4X, ZEB2,
NCOA4, BLTP2, PTMA, DNAJC5, CYBB, MAP7D1, CCT6A, MMP9, SLC37A2, KIAA0930, ITGAV, MT-CO1, HSPD1, CHST11, APLP2, SEMA4A, SLC16A1, MFSD1, RPL4, IFNGR1, RAPGEF1, ATP2A2, SH3BP1, LRP1, EIF3C,
SUN2, GCLC, SGPP2, MT-CO3, LIPA, CFL1, PGD, ABR, PA2G4, LAPTM5, MAPK13, AMPD3, FMNL3, ANKH, ILF3, ITGB2, CAMK1, MPEG1, RACK1, LGMN, GPX4, EFTUD2, HLA-DPB1, SLC25A5, SRRM2,
PTPN6, HDGF, MYO5A, DDB1, ACTR2, ME2, PRPF8, HSPA8, HSP90AB1, CYRIB, SLC39A8, IL17RA, NACA, COTL1, DNM2, ATP1A1, LAIR1, NAA50, ATP5F1B, LMNA, CCND1, IPO7, RAB31, FNDC3B, PLXNB2,
CALR, EEF1G, ABHD2, PPP1R14B, SPI1, STAB1, OLFML2B, LIMK1, EIF3A, TMEM176B, WDR26, RPL15, HNRNPU, CCT5, HLA-DRB5, CAPRIN1, INPPL1, MYO1F, DUSP6, HNRNPK, RPS3, MYOF, ATP6V0D1, KIFC3, PLEC,
STEAP3, GSR, PABPC1, CTSB, FLNA, RNH1, MACROH2A1, NOTCH2, SDC2, CSF1R, GRB2, LPL, SCD, GM2A, SH3BP2, CANX, EIF4G1, CD14, RPL19, RAB5C, IFI30, HLA-DPA1

Study: GSE67427
